Organism: Homo sapiens
Source: Harmonizome dataset CM4AI KOLF21J CRISPRi Gene Perturbation Atlas
Set type: gene perturbation
Association: gene-gene perturbation associations by differential expression of gene A following perturbation of gene B
Measurement: gene expression by RNA-seq

Increased expression (276):
ZNF280B, AKR1C2, C1orf116, PON1, PCDHB9, ELMO3, CDC123, SERPINE1, HORMAD2, ADTRP, VSTM2A, TMEM191B, CCL5, LRRTM2, SERPINA10, NPPC, CAPN11, CAPN14, CD300LG, CES3, SYCP2, NCSTN, MYO7A, TNFRSF13B, VTN,
ADAMTS4, AKR7L, MS4A4E, LMO1, FETUB, MROH6, S100A2, OIT3, NMUR1, IL18R1, TDO2, NWD2, NR4A3, RNASE1, PCDHGA12, BTBD19, KRTAP13-4, PIRT, SPP2, MGARP, CD300A, NOL3, GDNF, SSTR3, DIRAS2,
MFAP4, GPR20, SLC23A3, TRPV3, GADL1, ABCG5, C3orf22, VPREB3, SPMAP1, H4C1, CFAP65, ACP3, H2BC1, FAM241A, AANAT, CNNM1, TCERG1L, OTOR, SPATA31C2, SLC2A2, BDKRB2, EPOP, FAM240B, SPACDR, CFAP144,
PNMA6F, THSD8, FAM240A, CSP2, GREP1, ACP4, CFAP299, CFAP206, GARIN1A, ERFE, DIPK1C, GC, RAB36, TCF24, RASAL3, TBX6, TBX3, TPTE, OR2A12, SIM2, LRIT3, CYP3A7, CATSPERD, AMHR2, ERVFRD-1,
TMEM179, ZNF860, CNTFR, GRAP, TSPAN8, ARMCX5-GPRASP2, FAM107A, LTF, DLK1, LGSN, GPR83, ZAR1L, FRK, GTSF1, SASH3, NXPE1, PCDHGB1, CDH19, MAB21L2, FIBIN, TBXA2R, DRD4, PCDHGA5, PCDHGA1, PCDHGA2,
XK, VWA3B, PABPN1L, TBX1, UTS2R, ARG1, TMED6, CCDC158, KCNK4, SLA2, LCT, EFCAB9, C11orf91, PTGIR, NOX3, CAGE1, LCN1, KLF9, SEBOX, EPS15L1, HLA-DQA1, CHIT1, NAT2, GPR150, RASA4,
SERPINB2, ARHGAP40, CPN1, GJB6, TM4SF19, ETV3L, UNC5A, SLC36A2, BHLHA15, GALNTL5, NYX, LOXHD1, CT55, TF, ANKRD53, SMIM17, GFRAL, HTR1B, NFKBIE, OTOP2, CTSS, PRTN3, DND1, CD27, TMPPE,
PHOX2A, APOH, C10orf90, CARD9, ACKR3, CHP2, ABHD1, IER5L, ZNF670, GREM1, FIGLA, PPP1R3G, ABCA10, POU3F2, AGBL4, C5AR2, KCNH4, RGPD3, PTCRA, LOXL4, TMEM86B, ZNF534, PSORS1C2, FOSB, C2CD2L,
ERMN, GALNT9, GRAPL, FRS3, ASCL5, OXER1, CDC42BPB, MCEE, FZD9, CRYZL2P-SEC16B, CNTNAP4, OR2H2, ZNF436, LRRC37A, SEMA7A, SIX3, ARRB2, NCAPD3, RSKR, ALDH1L1, LBHD1, MIIP, PAN3, H2BC14, MFAP3,
GNAI3, VEPH1, POP1, PHYKPL, NSDHL, EIF2B3, ETV6, ANO5, HES1, SORBS3, FHOD3, KPNA1, ZMYM4, RNF166, ECHDC3, INTS9, C8orf88, RBFOX2, LRTM1, ATAD1, SHISA2, ZNF160, SLC22A15, SLC39A13, RGS3,
ANKRD12, PDGFC, SLC29A3, IFRD2, UBE3A, MYC, AAGAB, ATXN3, WDHD1, FAM114A2, KLHL22, UBFD1, SARM1, BICD1, AOPEP, GPAA1, FNBP4, DNAJA3, ANGPTL2, ZRANB2, DIABLO, E2F7, ALDH2, LRP8, CUX1,
RPL6

Decreased expression (114):
PFKFB2, HMSD, SH3GL2, DIMT1, ZNF527, RDH10, ASPG, FSIP1, OGDHL, DPP4, KRAS, OPRD1, GLI4, KLHL20, POFUT1, MZT2A, GNG5, RALA, CGREF1, SGCE, CRIPTO, RCBTB1, TPGS1, CIRSR, RAN,
ZNF568, SLC15A3, PHF20L1, STMN2, MEX3C, TDP2, CDK16, HACL2, APAF1, MTA1, DPP7, FBLN5, CAPN3, ASB18, RPL3L, GARIN1B, ARSI, ARSA, FLI1, ABCC8, NBPF10, SOX7, LTC4S, LRRTM1, CYP2A13,
CXCL14, SERPINE3, ATXN2, BBS12, ATP2B2, TBC1D9, MYL10, AKAP3, PPP4R1, PRPH2, GRIN3A, AGBL2, IL18, HPD, CELA2B, APBB3, TTBK1, TNN, CMC4, ADAM12, ARID5A, KIAA2012, FBXO15, SMC1B, PROM2,
CYP26A1, CHRNB2, DUSP23, ZNF879, SLC25A33, TALDO1, NDUFA11, CCL28, MAP3K8, CHST4, FH, PKD1L2, MYCL, POLR1F, TMEM263, CDC42SE2, RFC5, ATRN, ING2, TEAD2, SLU7, SUGT1, FANCD2OS, SLC26A8, LASP1,
CALU, KTI12, GSR, SCARA3, PSMB9, KYAT1, TRMT2A, DDX50, AK9, RUSC1, PAIP1, DGKA, COG4, TFDP2

Gene list: ZBTB2
zinc finger and BTB domain containing 2.  (NCBI Entrez Gene Database, 57621)
